Organism: Homo sapiens
Source: Enrichr library LINCS L1000 Chem Pert
Set type: genes differentially expressed after treatment with a drug or compound
Resource: https://clue.io/

Up-regulated or higher (75):
- DBP (D-box binding PAR bZIP transcription factor)
- TNFSF13 (TNF superfamily member 13)
- RNF19A (ring finger protein 19A, RBR E3 ubiquitin protein ligase)
- CCNC (cyclin C)
- NPHP4 (nephrocystin 4)
- HMBS (hydroxymethylbilane synthase)
- AP1S2 (adaptor related protein complex 1 subunit sigma 2)
- LONP2 (lon peptidase 2, peroxisomal)
- CEACAM5 (CEA cell adhesion molecule 5)
- ATP9A (ATPase phospholipid transporting 9A)
- ZNF132 (zinc finger protein 132)
- NUCB2 (nucleobindin 2)
- CCDC144A (coiled-coil domain containing 144A)
- BRD3OS (BRD3 opposite strand)
- WASHC3 (WASH complex subunit 3)
- ACTL7A (actin like 7A)
- TOX (thymocyte selection associated high mobility group box)
- TNFAIP8 (TNF alpha induced protein 8)
- IQSEC3 (IQ motif and Sec7 domain ArfGEF 3)
- PUM3 (pumilio RNA binding family member 3)
- L1CAM (L1 cell adhesion molecule)
- PGAM1 (phosphoglycerate mutase 1)
- ZNF329 (zinc finger protein 329)
- POU4F2 (POU class 4 homeobox 2)
- IL1R1 (interleukin 1 receptor type 1)
- THRA (thyroid hormone receptor alpha)
- CEP104 (centrosomal protein 104)
- ENSA (endosulfine alpha)
- MOG (myelin oligodendrocyte glycoprotein)
- CBX3 (chromobox 3)
- NTRK2 (neurotrophic receptor tyrosine kinase 2)
- DLD (dihydrolipoamide dehydrogenase)
- KLHL22 (kelch like family member 22)
- IL13RA1 (interleukin 13 receptor subunit alpha 1)
- CLU (clusterin)
- GNPAT (glyceronephosphate O-acyltransferase)
- BMP3 (bone morphogenetic protein 3)
- KCNMA1 (potassium calcium-activated channel subfamily M alpha 1)
- NRXN2 (neurexin 2)
- MEAK7 (MTOR associated protein MEAK7)
- TLK1 (tousled like kinase 1)
- OTUB1 (OTU deubiquitinase, ubiquitin aldehyde binding 1)
- CXCR5 (C-X-C motif chemokine receptor 5)
- IL12A (interleukin 12A)
- BCAM (basal cell adhesion molecule (Lutheran blood group))
- DECR2 (2,4-dienoyl-CoA reductase 2)
- AVEN (apoptosis and caspase activation inhibitor)
- PMS2P5 (PMS1 homolog 2, mismatch repair system component pseudogene 5)
- ALOX5AP (arachidonate 5-lipoxygenase activating protein)
- ACO2 (aconitase 2)
- TPI1 (triosephosphate isomerase 1)
- GMFB (glia maturation factor beta)
- CEP68 (centrosomal protein 68)
- CNPPD1 (cyclin Pas1/PHO80 domain containing 1)
- DPF2 (double PHD fingers 2)
- TM2D3 (TM2 domain containing 3)
- CACNA1I (calcium voltage-gated channel subunit alpha1 I)
- TGM4 (transglutaminase 4)
- NTS (neurotensin)
- FNDC3B (fibronectin type III domain containing 3B)
- MIA2 (MIA SH3 domain ER export factor 2)
- CDH6 (cadherin 6)
- KAZALD1 (Kazal type serine peptidase inhibitor domain 1)
- TJAP1 (tight junction associated protein 1)
- KCNJ9 (potassium inwardly rectifying channel subfamily J member 9)
- TAFAZZIN (tafazzin, phospholipid-lysophospholipid transacylase)
- SYNRG (synergin gamma)
- ITGA4 (integrin subunit alpha 4)
- ELK4 (ETS transcription factor ELK4)
- KRT33A (keratin 33A)
- NRF1 (nuclear respiratory factor 1)
- PSME4 (proteasome activator subunit 4)
- P2RY13 (purinergic receptor P2Y13)
- CCDC25 (coiled-coil domain containing 25)
- LOXL2 (lysyl oxidase like 2)

Down-regulated or lower (64):
- ACOT9 (acyl-CoA thioesterase 9)
- ACOX1 (acyl-CoA oxidase 1)
- AGL (amylo-alpha-1,6-glucosidase and 4-alpha-glucanotransferase)
- AOC2 (amine oxidase copper containing 2)
- APOE (apolipoprotein E)
- AQP1 (aquaporin 1 (Colton blood group))
- ARID1A (AT-rich interaction domain 1A)
- ATP1B1 (ATPase Na+/K+ transporting subunit beta 1)
- ATXN2L (ataxin 2 like)
- AURKA (aurora kinase A)
- BTF3P11 (basic transcription factor 3 pseudogene 11)
- BUB1B (BUB1 mitotic checkpoint serine/threonine kinase B)
- C6orf62 (chromosome 6 open reading frame 62)
- CASP10 (caspase 10)
- CCDC22 (CCC complex scaffolding subunit CCDC22)
- CCR3 (C-C motif chemokine receptor 3)
- CD58 (CD58 molecule)
- CDK1 (cyclin dependent kinase 1)
- CDK13 (cyclin dependent kinase 13)
- CIB2 (calcium and integrin binding family member 2)
- CLDN7 (claudin 7)
- CLN8 (CLN8 transmembrane ER and ERGIC protein)
- COL8A1 (collagen type VIII alpha 1 chain)
- CREBBP (CREB binding lysine acetyltransferase)
- CRLF3 (cytokine receptor like factor 3)
- CSNK2A1 (casein kinase 2 alpha 1)
- CST6 (cystatin E/M)
- DTNB (dystrobrevin beta)
- EDEM1 (ER degradation enhancing alpha-mannosidase like protein 1)
- EPHA3 (EPH receptor A3)
- FPGS (folylpolyglutamate synthase)
- GPATCH8 (G-patch domain containing 8)
- GREM2 (gremlin 2, DAN family BMP antagonist)
- GZMK (granzyme K)
- HHEX (hematopoietically expressed homeobox)
- HK2 (hexokinase 2)
- HNRNPA3 (heterogeneous nuclear ribonucleoprotein A3)
- HOXA10 (homeobox A10)
- KAT7 (lysine acetyltransferase 7)
- KDSR (3-ketodihydrosphingosine reductase)
- KHDRBS3 (KH RNA binding domain containing, signal transduction associated 3)
- LILRB3 (leukocyte immunoglobulin like receptor B3)
- MYDGF (myeloid derived growth factor)
- POLR1HASP (POLR1H antisense, pseudogene)
- PRY (PTPN13 like Y-linked)
- PSMB5 (proteasome 20S subunit beta 5)
- PUM2 (pumilio RNA binding family member 2)
- RIGI (RNA sensor RIG-I)
- RSRP1 (arginine and serine rich protein 1)
- SMC3 (structural maintenance of chromosomes 3)
- VPS28 (VPS28 subunit of ESCRT-I)
- ZNF813 (zinc finger protein 813)
- ZNF814 (zinc finger protein 814)
- ZNF816 (zinc finger protein 816)
- ZNF821 (zinc finger protein 821)
- ZNF839 (zinc finger protein 839)
- ZNF84 (zinc finger protein 84)
- ZNRF4 (zinc and ring finger 4)
- ZP2 (zona pellucida glycoprotein 2)
- ZPBP (zona pellucida binding protein)
- ZSCAN12 (zinc finger and SCAN domain containing 12)
- ZYX (zyxin)
- ZZEF1 (zinc finger ZZ-type and EF-hand domain containing 1)
- ZZZ3 (zinc finger ZZ-type containing 3)

Gene set: CPC017 A549 24H-tubocurarine chloride pentahydrate (+)-10.0
